alprostadil-4179
Homo sapiens, Harmonizome dataset CMAP Signatures of Differentially Expressed Genes for Small Molecules

Set type: small molecule perturbation
Association: gene-small molecule associations by differential expression of gene following small molecule perturbation
Measurement: gene expression by microarray

Increased expression (99):
USF2, PRB1, SAMD9, CYTH4, FRMPD1, PDLIM3, OCA2, CYRIA, NOX1, BTF3P11, ZFPM2, CHI3L2, KRT14, TEK, CDKN2A, CEACAM3, IGKV1D-13, SYN3, HLF, FBXL18, GBP1, LOXL2, LILRB2, S100A8, FABP3,
ABCC3, MID1, BAIAP3, LDB3, SEMA5A, FAM149A, PDAP1, DCTN2, RNASE1, NCAM1, CACNA1H, CHRNA10, CDC42, CTSS, LYL1, KCNMA1, HOXB3, LAPTM5, STS, CLTA, SNTB2, ALK, S100A7, SPACA1, ARHGEF10,
PLXNB1, NDUFA2, GPR85, IL1RN, TM4SF5, CHST5, GADD45GIP1, CSHL1, PDE6B, SSX1, OAS1, SIRPB1, BLTP1, NIPAL3, LLGL1, SLAMF7, DRC11, MCTP1, TRPC3, DMP1, VSNL1, ERG28, HNF4A, CDY1, ZNF440,
WIPF1, FGF2, SAYSD1, KCNC1, TDRD12, SNED1, PKD2L2, SPOCK3, MYOZ1, DUOX1, IL1R2, FCGR2A, URB1, CACNA1G, GABRA2, OR2F1, CLEC1A, SEMG2, SPTLC3, IFIH1, INE1, BACH1, NAG18, MYO7A

Decreased expression (99):
- H4C5 (H4 clustered histone 5)
- RASIP1 (Ras interacting protein 1)
- RND1 (Rho family GTPase 1)
- VASH2 (vasohibin 2)
- TAS2R4 (taste 2 receptor member 4)
- FBXO2 (F-box protein 2)
- MEFV (MEFV innate immunity regulator, pyrin)
- VEZT (vezatin, adherens junctions transmembrane protein)
- TLR2 (toll like receptor 2)
- CD34 (CD34 molecule)
- HOXB2 (homeobox B2)
- ERO1B (endoplasmic reticulum oxidoreductase 1 beta)
- TMLHE (trimethyllysine hydroxylase, epsilon)
- SERPINB5 (serpin family B member 5)
- CRYBB2P1 (crystallin beta B2 pseudogene 1)
- CATSPERZ (catsper channel auxiliary subunit zeta)
- ACYP2 (acylphosphatase 2)
- FBXW4P1 (F-box and WD repeat domain containing 4 pseudogene 1)
- CAMK4 (calcium/calmodulin dependent protein kinase IV)
- SLC52A1 (solute carrier family 52 member 1)
- INO80D (INO80 complex subunit D)
- ZNF34 (zinc finger protein 34)
- SERPINI1 (serpin family I member 1)
- SLC16A10 (solute carrier family 16 member 10)
- ADAMTS13 (ADAM metallopeptidase with thrombospondin type 1 motif 13)
- CFAP70 (cilia and flagella associated protein 70)
- SNCAIP (synuclein alpha interacting protein)
- ADH7 (alcohol dehydrogenase 7 (class IV), mu or sigma polypeptide)
- MX1 (MX dynamin like GTPase 1)
- KEL (Kell metallo-endopeptidase (Kell blood group))
- CYP26B1 (cytochrome P450 family 26 subfamily B member 1)
- PLXNB3 (plexin B3)
- LRP3 (LDL receptor related protein 3)
- AHNAK2 (AHNAK nucleoprotein 2)
- ZNF532 (zinc finger protein 532)
- NOS1AP (nitric oxide synthase 1 adaptor protein)
- OR1D2 (olfactory receptor family 1 subfamily D member 2)
- GPR27 (G protein-coupled receptor 27)
- B3GNT2 (UDP-GlcNAc:betaGal beta-1,3-N-acetylglucosaminyltransferase 2)
- KANSL1L (KAT8 regulatory NSL complex subunit 1 like)
- MFGE8 (milk fat globule EGF and factor V/VIII domain containing)
- RFPL1S (RFPL1 antisense RNA 1)
- MADCAM1 (mucosal vascular addressin cell adhesion molecule 1)
- BIRC7 (baculoviral IAP repeat containing 7)
- PLA2G2A (phospholipase A2 group IIA)
- VN1R1 (vomeronasal 1 receptor 1)
- NUDT18 (nudix hydrolase 18)
- C3AR1 (complement C3a receptor 1)
- RPS4Y1 (ribosomal protein S4 Y-linked 1)
- POPDC3 (popeye domain cAMP effector 3)
- UPP1 (uridine phosphorylase 1)
- ERCC2 (ERCC excision repair 2, TFIIH core complex helicase subunit)
- GNG7 (G protein subunit gamma 7)
- CHRM3 (cholinergic receptor muscarinic 3)
- KITLG (KIT ligand)
- SPINK5 (serine peptidase inhibitor Kazal type 5)
- OVOL1 (ovo like transcriptional repressor 1)
- SOAT2 (sterol O-acyltransferase 2)
- ASPHD1 (aspartate beta-hydroxylase domain containing 1)
- CGREF1 (cell growth regulator with EF-hand domain 1)
- OLFML2A (olfactomedin like 2A)
- COQ8B (coenzyme Q8B)
- PGGHG (protein-glucosylgalactosylhydroxylysine glucosidase)
- CLDN15 (claudin 15)
- HAAO (3-hydroxyanthranilate 3,4-dioxygenase)
- NOL10 (nucleolar protein 10)
- FFAR2 (free fatty acid receptor 2)
- STK11 (serine/threonine kinase 11)
- GSTT4 (glutathione S-transferase theta 4)
- ALOX15 (arachidonate 15-lipoxygenase)
- SLC66A1 (solute carrier family 66 member 1)
- NT5E (5'-nucleotidase ecto)
- KCNIP1 (potassium voltage-gated channel interacting protein 1)
- H3C6 (H3 clustered histone 6)
- DCBLD2 (discoidin, CUB and LCCL domain containing 2)
- SGK2 (serum/glucocorticoid regulated kinase 2)
- CLDN1 (claudin 1)
- UBE2NL (ubiquitin conjugating enzyme E2 N like (gene/pseudogene))
- DUSP13B (dual specificity phosphatase 13B)
- NME5 (NME/NM23 family member 5)
- NLGN1 (neuroligin 1)
- TMCC2 (transmembrane and coiled-coil domain family 2)
- SLCO2A1 (solute carrier organic anion transporter family member 2A1)
- TMPRSS2 (transmembrane serine protease 2)
- CLEC4E (C-type lectin domain family 4 member E)
- EML4 (EMAP like 4)
- PORCN (porcupine O-acyltransferase)
- MINAR1 (membrane integral NOTCH2 associated receptor 1)
- ABCA7 (ATP binding cassette subfamily A member 7)
- PHEX (phosphate regulating endopeptidase X-linked)
- IQSEC2 (IQ motif and Sec7 domain ArfGEF 2)
- ARRB1 (arrestin beta 1)
- ZNF350 (zinc finger protein 350)
- EPX (eosinophil peroxidase)
- PRKCE (protein kinase C epsilon)
- PCDHB13 (protocadherin beta 13)
- C3 (complement C3)
- TRIM25 (tripartite motif containing 25)
- KLHL25 (kelch like family member 25)
